Organism: Homo sapiens
Source: Enrichr library Proteomics Drug Atlas 2023
Set type: proteins whose abundance changes after treatment with a compound
Resource: https://www.nature.com/articles/s41587-022-01539-0

Up-regulated or higher (143):
- ABCA7 (ATP binding cassette subfamily A member 7)
- ACAT2 (acetyl-CoA acetyltransferase 2)
- ACSL3 (acyl-CoA synthetase long chain family member 3)
- ACSL6 (acyl-CoA synthetase long chain family member 6)
- AGRN (agrin)
- ANKRD26 (ankyrin repeat domain 26)
- ARAP2 (ArfGAP with RhoGAP domain, ankyrin repeat and PH domain 2)
- ARHGAP22 (Rho GTPase activating protein 22)
- ARHGEF4 (Rho guanine nucleotide exchange factor 4)
- ARMCX5 (armadillo repeat containing X-linked 5)
- ASAP3 (ArfGAP with SH3 domain, ankyrin repeat and PH domain 3)
- BCAM (basal cell adhesion molecule (Lutheran blood group))
- BMP8A (bone morphogenetic protein 8a)
- BMPR1A (bone morphogenetic protein receptor type 1A)
- CDC6 (cell division cycle 6)
- CDKN3 (cyclin dependent kinase inhibitor 3)
- CELSR1 (cadherin EGF LAG seven-pass G-type receptor 1)
- CENPE (centromere protein E)
- CENPF (centromere protein F)
- CEP63 (centrosomal protein 63)
- CLASRP (CLK4 associating serine/arginine rich protein)
- COQ5 (coenzyme Q5, methyltransferase)
- COX16 (cytochrome c oxidase assembly factor COX16)
- COX7A2 (cytochrome c oxidase subunit 7A2)
- CPA4 (carboxypeptidase A4)
- CYP51A1 (cytochrome P450 family 51 subfamily A member 1)
- DCAF15 (DDB1 and CUL4 associated factor 15)
- DHRS1 (dehydrogenase/reductase 1)
- DIPK2A (divergent protein kinase domain 2A)
- DIRAS1 (DIRAS family GTPase 1)
- DNPH1 (2'-deoxynucleoside 5'-phosphate N-hydrolase 1)
- EPB41L4B (erythrocyte membrane protein band 4.1 like 4B)
- ERI1 (exoribonuclease 1)
- EVL (Enah/Vasp-like)
- FADS1 (fatty acid desaturase 1)
- FAM234B (family with sequence similarity 234 member B)
- FBXO46 (F-box protein 46)
- FDFT1 (farnesyl-diphosphate farnesyltransferase 1)
- FN1 (fibronectin 1)
- GALK2 (galactokinase 2)
- GALNT14 (polypeptide N-acetylgalactosaminyltransferase 14)
- GATD1 (glutamine amidotransferase class 1 domain containing 1)
- HAUS2 (HAUS augmin like complex subunit 2)
- HDAC7 (histone deacetylase 7)
- HMGCS1 (3-hydroxy-3-methylglutaryl-CoA synthase 1)
- HNRNPA1 (heterogeneous nuclear ribonucleoprotein A1)
- HNRNPU (heterogeneous nuclear ribonucleoprotein U)
- IDI1 (isopentenyl-diphosphate delta isomerase 1)
- IFT80 (intraflagellar transport 80)
- ILRUN (inflammation and lipid regulator with UBA-like and NBR1-like domains)
- KCNAB2 (potassium voltage-gated channel subfamily A regulatory beta subunit 2)
- KLHL20 (kelch like family member 20)
- KSR2 (kinase suppressor of ras 2)
- LDLR (low density lipoprotein receptor)
- LEPROTL1 (leptin receptor overlapping transcript like 1)
- LIPA (lipase A, lysosomal acid type)
- MAD2L2 (mitotic arrest deficient 2 like 2)
- MAZ (MYC associated zinc finger protein)
- MCL1 (MCL1 apoptosis regulator, BCL2 family member)
- MDM4 (MDM4 regulator of p53)
- MIGA1 (mitoguardin 1)
- MMGT1 (membrane magnesium transporter 1)
- MRNIP (MRN complex interacting protein)
- MRPL13 (mitochondrial ribosomal protein L13)
- MRPL16 (mitochondrial ribosomal protein L16)
- MRPL22 (mitochondrial ribosomal protein L22)
- MRPL39 (mitochondrial ribosomal protein L39)
- MRPL9 (mitochondrial ribosomal protein L9)
- MRPS18A (mitochondrial ribosomal protein S18A)
- MVK (mevalonate kinase)
- NDFIP2 (Nedd4 family interacting protein 2)
- NDUFA11 (NADH:ubiquinone oxidoreductase subunit A11)
- NDUFB3 (NADH:ubiquinone oxidoreductase subunit B3)
- NDUFS5 (NADH:ubiquinone oxidoreductase subunit S5)
- NRBF2 (nuclear receptor binding factor 2)
- OXNAD1 (oxidoreductase NAD binding domain containing 1)
- PCBP4 (poly(rC) binding protein 4)
- PEX5 (peroxisomal biogenesis factor 5)
- PGPEP1 (pyroglutamyl-peptidase I)
- PIGH (phosphatidylinositol glycan anchor biosynthesis class H)
- PPP2R3C (protein phosphatase 2 regulatory subunit B''gamma)
- PTP4A2 (protein tyrosine phosphatase 4A2)
- PUM1 (pumilio RNA binding family member 1)
- PUM2 (pumilio RNA binding family member 2)
- PYGM (glycogen phosphorylase, muscle associated)
- RABGAP1L (RAB GTPase activating protein 1 like)
- RBM23 (RNA binding motif protein 23)
- RNF139 (ring finger protein 139)
- RNF220 (ring finger protein 220)
- SCARB1 (scavenger receptor class B member 1)
- SCD (stearoyl-CoA desaturase)
- SDC4 (syndecan 4)
- SEMA6B (semaphorin 6B)
- SEMA7A (semaphorin 7A (JohnMiltonHagen blood group))
- SEPTIN5 (septin 5)
- SIRT2 (sirtuin 2)
- SLC23A2 (solute carrier family 23 member 2)
- SLC30A5 (solute carrier family 30 member 5)
- SLC31A1 (solute carrier family 31 member 1)
- SLC6A6 (solute carrier family 6 member 6)
- SNCA (synuclein alpha)
- SP100 (SP100 nuclear body protein)
- SPDL1 (spindle apparatus coiled-coil protein 1)
- SPPL2B (signal peptide peptidase like 2B)
- SPRTN (SprT-like N-terminal domain)
- SQLE (squalene epoxidase)
- SRD5A3 (steroid 5 alpha-reductase 3)
- STARD3NL (STARD3 N-terminal like)
- STK16 (serine/threonine kinase 16)
- SUSD2 (sushi domain containing 2)
- TBC1D12 (TBC1 domain family member 12)
- TBC1D31 (TBC1 domain family member 31)
- TENM2 (teneurin transmembrane protein 2)
- TFR2 (transferrin receptor 2)
- TIMM23 (translocase of inner mitochondrial membrane 23)
- TMCO6 (transmembrane and coiled-coil domains 6)
- TMEM120B (transmembrane protein 120B)
- TMEM131L (transmembrane 131 like)
- TMEM97 (transmembrane protein 97)
- TNFRSF10D (TNF receptor superfamily member 10d)
- TPRG1L (tumor protein p63 regulated 1 like)
- TRAPPC2L (trafficking protein particle complex subunit 2L)
- TRIB1 (tribbles pseudokinase 1)
- TRIM37 (tripartite motif containing 37)
- TRMT2B (tRNA methyltransferase 2B)
- TRMT44 (tRNA methyltransferase 44 homolog)
- TSPAN15 (tetraspanin 15)
- TSPAN5 (tetraspanin 5)
- TXN2 (thioredoxin 2)
- UPRT (uracil phosphoribosyltransferase homolog)
- USP19 (ubiquitin specific peptidase 19)
- USP48 (ubiquitin specific peptidase 48)
- VMA12 (vacuolar ATPase assembly factor VMA12)
- XYLB (xylulokinase)
- ZC3HAV1 (zinc finger CCCH-type containing, antiviral 1)
- ZFP62 (ZFP62 zinc finger protein)
- ZMYM6 (zinc finger MYM-type containing 6)
- ZNF268 (zinc finger protein 268)
- ZNF410 (zinc finger protein 410)
- ZNF428 (zinc finger protein 428)
- ZNF480 (zinc finger protein 480)
- ZNF518B (zinc finger protein 518B)
- ZNF567 (zinc finger protein 567)

Down-regulated or lower (144):
- ABCD1 (ATP binding cassette subfamily D member 1)
- ABHD14A (abhydrolase domain containing 14A)
- ACTB (actin beta)
- ACTBL2 (actin beta like 2)
- ADGRF1 (adhesion G protein-coupled receptor F1)
- ADPRH (ADP-ribosylarginine hydrolase)
- AGAP2 (ArfGAP with GTPase domain, ankyrin repeat and PH domain 2)
- ALDH1A3 (aldehyde dehydrogenase 1 family member A3)
- ALG5 (ALG5 dolichyl-phosphate beta-glucosyltransferase)
- ALPK3 (alpha kinase 3)
- ANK2 (ankyrin 2)
- BTBD9 (BTB domain containing 9)
- CARD19 (caspase recruitment domain family member 19)
- CCAR2 (cell cycle and apoptosis regulator 2)
- CCNF (cyclin F)
- CD276 (CD276 molecule)
- CD99 (CD99 molecule (Xg blood group))
- CDC37 (cell division cycle 37, HSP90 cochaperone)
- CDKN1A (cyclin dependent kinase inhibitor 1A)
- CDPF1 (cysteine rich DPF motif domain containing 1)
- CDS2 (CDP-diacylglycerol synthase 2)
- CEMIP2 (cell migration inducing hyaluronidase 2)
- CEP120 (centrosomal protein 120)
- CEP290 (centrosomal protein 290)
- CES3 (carboxylesterase 3)
- CHKB (choline kinase beta)
- CHMP4C (charged multivesicular body protein 4C)
- CKS1B (CDC28 protein kinase regulatory subunit 1B)
- CKS2 (CDC28 protein kinase regulatory subunit 2)
- COQ2 (coenzyme Q2, polyprenyltransferase)
- CPPED1 (calcineurin like phosphoesterase domain containing 1)
- CRIPT (CXXC repeat containing interactor of PDZ3 domain)
- CSTF2 (cleavage stimulation factor subunit 2)
- CYLD (CYLD lysine 63 deubiquitinase)
- DEPDC1 (DEP domain containing 1)
- DES (desmin)
- DGKE (diacylglycerol kinase epsilon)
- DUOX1 (dual oxidase 1)
- DXO (decapping exoribonuclease)
- E2F4 (E2F transcription factor 4)
- EHF (ETS homologous factor)
- EIF4G1 (eukaryotic translation initiation factor 4 gamma 1)
- ENOX1 (ecto-NOX disulfide-thiol exchanger 1)
- EPDR1 (ependymin related 1)
- ERVK3-1 (endogenous retrovirus group K3 member 1)
- ESYT2 (extended synaptotagmin 2)
- FAM177A1 (family with sequence similarity 177 member A1)
- FBXL19 (F-box and leucine rich repeat protein 19)
- FGD1 (FYVE, RhoGEF and PH domain containing 1)
- FGFBP1 (fibroblast growth factor binding protein 1)
- FIZ1 (FLT3 interacting zinc finger 1)
- FTH1 (ferritin heavy chain 1)
- FTL (ferritin light chain)
- FUT1 (fucosyltransferase 1 (H blood group))
- GAS2L3 (growth arrest specific 2 like 3)
- GBA2 (glucosylceramidase beta 2)
- GDF15 (growth differentiation factor 15)
- GID8 (GID complex subunit 8 homolog)
- GINS2 (GINS complex subunit 2)
- GLRX (glutaredoxin)
- GOLGA4 (golgin A4)
- HLA-E (major histocompatibility complex, class I, E)
- HMGN4 (high mobility group nucleosomal binding domain 4)
- HOMEZ (homeobox and leucine zipper encoding)
- HPSE (heparanase)
- IFNGR1 (interferon gamma receptor 1)
- IRGQ (immunity related GTPase Q)
- ISY1 (ISY1 spliceosome associated protein)
- JCAD (junctional cadherin 5 associated)
- KCTD6 (potassium channel tetramerization domain containing 6)
- KIF5C (kinesin family member 5C)
- KMT2B (lysine methyltransferase 2B)
- MAF1 (MAF1 negative regulator of RNA polymerase III)
- MAFF (MAF bZIP transcription factor F)
- MKRN1 (makorin ring finger protein 1)
- MXRA7 (matrix remodeling associated 7)
- MYT1 (myelin transcription factor 1)
- N4BP2 (NEDD4 binding protein 2)
- NEK4 (NIMA related kinase 4)
- NOL3 (nucleolar protein 3)
- NQO1 (NAD(P)H quinone dehydrogenase 1)
- OGFRL1 (opioid growth factor receptor like 1)
- OPTN (optineurin)
- PABPN1 (poly(A) binding protein nuclear 1)
- PCGF5 (polycomb group ring finger 5)
- PER1 (period circadian regulator 1)
- PFDN4 (prefoldin subunit 4)
- PHACTR2 (phosphatase and actin regulator 2)
- PIMREG (PICALM interacting mitotic regulator)
- PIP (prolactin induced protein)
- PNPO (pyridoxamine 5'-phosphate oxidase)
- POLR2M (RNA polymerase II subunit M)
- POMGNT1 (protein O-linked mannose N-acetylglucosaminyltransferase 1 (beta 1,2-))
- POMP (proteasome maturation protein)
- PPHLN1 (periphilin 1)
- PPIL2 (peptidylprolyl isomerase like 2)
- PRR36 (proline rich 36)
- PSRC1 (proline and serine rich coiled-coil 1)
- PTMS (parathymosin)
- PTTG1IP (PTTG1 interacting protein)
- RAB20 (RAB20, member RAS oncogene family)
- RHOBTB3 (Rho related BTB domain containing 3)
- RHOD (ras homolog family member D)
- RIPK4 (receptor interacting serine/threonine kinase 4)
- RNASET2 (ribonuclease T2)
- RNF13 (ring finger protein 13)
- SESN2 (sestrin 2)
- SET (SET nuclear proto-oncogene)
- SLC17A5 (solute carrier family 17 member 5)
- SLC26A2 (solute carrier family 26 member 2)
- SLC7A6OS (solute carrier family 7 member 6 opposite strand)
- SPEG (striated muscle enriched protein kinase)
- SPHK2 (sphingosine kinase 2)
- SSR3 (signal sequence receptor subunit 3)
- ST3GAL1 (ST3 beta-galactoside alpha-2,3-sialyltransferase 1)
- STK40 (serine/threonine kinase 40)
- STMN2 (stathmin 2)
- SUPT3H (SPT3 homolog, SAGA and STAGA complex component)
- TFAP2A (transcription factor AP-2 alpha)
- TGFBRAP1 (transforming growth factor beta receptor associated protein 1)
- TGOLN2 (trans-golgi network protein 2)
- THEM4 (thioesterase superfamily member 4)
- TIAM2 (TIAM Rac1 associated GEF 2)
- TIMM9 (translocase of inner mitochondrial membrane 9)
- TLE5 (TLE family member 5, transcriptional modulator)
- TMEM160 (transmembrane protein 160)
- TMEM200A (transmembrane protein 200A)
- TMEM87B (transmembrane protein 87B)
- TNFRSF10B (TNF receptor superfamily member 10b)
- TP53 (tumor protein p53)
- TPM4 (tropomyosin 4)
- TRAF3IP2 (TRAF3 interacting protein 2)
- TSTD1 (thiosulfate sulfurtransferase like domain containing 1)
- TTC31 (tetratricopeptide repeat domain 31)
- TTN (titin)
- TXNDC15 (thioredoxin domain containing 15)
- UBXN8 (UBX domain protein 8)
- USP43 (ubiquitin specific peptidase 43)
- VAPA (VAMP associated protein A)
- VIM (vimentin)
- VPS37B (VPS37B subunit of ESCRT-I)
- ZCCHC10 (zinc finger CCHC-type containing 10)
- ZNF827 (zinc finger protein 827)
- ZSCAN29 (zinc finger and SCAN domain containing 29)

Gene list: Basimglurant
